Phenotypes Mtorc1 Tsc1 Depdc5 GSE136684 1
Mus musculus, Enrichr library RNAseq Automatic GEO Signatures Mouse

Study: GSE136684
Set type: genes differentially expressed between conditions of a GEO RNA-seq study

Up-regulated or higher (250):
Slc25a30, Nipal1, Col15a1, Kif3b, Clec16a, Myh10, Gstt3, Gadd45g, Pigq, Bco1, Dact1, Ogfr, Armc1, Irf7, Tpm3, Gsap, Usp6nl, Igfbp5, Bpgm, Jazf1, Shb, Gfra1, Ube2v1, Galnt2, Tm7sf3,
Arl4d, Rnf144b, Rab5if, Wsb1, Kctd17, Nudt18, Chrm3, Rc3h1, Epop, B4galnt1, Pus10, Arl2bp, Smg5, Enho, Dhcr24, Ddit4, Atp11a, Nifk, Cyp7a1, Agap2, Camk2b, Fads2, Cadm1, Etnk1, Lysmd3,
Poldip3, Rps3a1, Myo15b, Pik3r3, Rab3c, Klhdc10, Rpap3, Fam187b, AU040320, Trappc4, Blmh, Csrp1, Litaf, Bcl2l14, Hsd17b7, Nploc4, Uspl1, Mup2, Unc5b, Pafah1b2, Ftsj3, Mup-ps14, Trak2, Eif6, Atf6b,
Glyr1, Trim25, B3galt1, Slc3a1, B3gat3, Noct, H2-K2, Nnmt, Rap1b, Mup6, St3gal3, Sik1, Gm4366, Htatip2, Sds, Camk2n2, Klf3, Pck1, Spryd3, Zfp68, Mafb, Cebpd, Asns, Errfi1, Ptpn11,
Emc10, Abhd2, Rnd1, Pithd1, Snx10, Myc, Gpt2, Sulf1, Ppp1r10, Sanbr, Bud13, Trp53inp1, Gtf2e1, Cabyr, Cyp17a1, Panx1, Zfp704, Ccnd1, Gusb, Ccl6, Abcd3, Tlk2, Gosr2, Ctnnbip1, Slc16a10,
As3mt, Tsr1, Atf6, Ilrun, Srrm4, Ankrd33b, Rcan2, Ttc33, Zscan21, Mmd2, Slc7a2, Cyp4f16, Gch1, Ssrp1, Spin1, Nub1, Habp4, Rnf4, Rps6kc1, Cdkn1a, Marco, Rasgef1b, Dbnl, Srxn1, Rras2,
Rcan1, Vmp1, Stx18, Prex1, Gfus, Rab17, Itih5, Plk3, Gpat3, H1f2, Bag3, Eif1a, Garem1, Mtmr9, Ibtk, Ube2z, Slc25a25, Tex261, Cebpb, Scamp5, Slc16a5, Dst, Tat, Tdo2, Capza2,
Ppp1r8, Bbx, Megf8, Spc25, Setx, Tmem127, Apom, Skil, Cyp2a4, Slc25a15, Zpr1, Bptf, Uhmk1, Ube2g2, Trafd1, Commd3, Ablim1, Rgs1, Psmb8, Gm4963, Hif1an, B3gnt2, Ddx3x, Tdg, Mrpl12,
Rb1cc1, Cdc34, Mpp7, Pfkfb3, Ifrd1, Apol9a, Fam13b, Tnfrsf1b, Mat1a, Slc38a2, Chtf8, Smim13, Farp2, Hmox1, Igfbp1, Slc13a5, Col6a6, Gpcpd1, G3bp2, Adnp, Mia2, Tmem248, Slc7a5, Thumpd1, Rnf24,
Extl1, Sgk1, Csrnp1, Dync1li2, Tatdn2, Slc15a3, Prune1, Smad5, Atf4, Sgk3, Mfsd6, Thoc3, Pros1, Nt5dc3, Wwp2, Parg, Esr1, Got1, Gtse1, Srgap3, Mkrn2os, Cyp3a13, Dcaf11, Ttpal, Btbd19

Down-regulated or lower (250):
Dlg4, Gm6166, Akr1c14, Gigyf1, Cfap20, Sult1b1, Slc22a28, Esrp2, Ier2, Tmem184b, Vnn1, Zc3h11a, Igfbp7, Zscan26, Ca3, Pick1, Srebf1, mt-Nd6, Fzd8, Gm45038, Col27a1, Tgif1, Cyp2d22, Cyp4a31, Hectd2,
Luc7l3, Abhd14b, Pklr, Aqp4, Fgfr3, H2-Ab1, Gstm2, Eci3, Smarce1-ps1, Mtrnr2l7, Galt, Plekhg5, Hsd17b6, Fdps, Albfm1, Nr0b2, Ncapd3, Ing4, Sco2, Trim80, Tuft1, Cxcl11, Slc26a10, Cep70, Tchh,
Syne2, Naxe, D630039A03Rik, Gm4952, Acox1, Ankrd16, Prr5, C730034F03Rik, Ddi2, Shroom1, Nat2, Irf2, Ntng2, Rara, Acad10, Dbp, Cyp2c23, Adamts10, Rnf186, Nsd3, Rbmx, Hyal2, mt-Nd4, Mnd1, Zfpl1,
Ces1g, Mug3-ps, Hirip3, Ddo, Per2, Agrn, Adamts7, Rsrp1, Eva1a, H2af-ps2, Clk4, Depp1, Klhdc8b, Pctp, Pex10, Hes1, Scnn1a, F830016B08Rik, Niban3, Vwce, Ppcdc, Ca14, Cyp2c54, Vamp1, Sucnr1,
Unc5c, Lipe, Nat8, GM43738, Mnt, Vwa8, mt-Atp8, Bcl7a, Bcl9, Dgkq, Plac9, Gm4332, Dynll1, 2610021A01Rik, Brat1, Efna1, Tubb5, Zfp956, mt-Nd4l, Acp6, Tfap4, mt-Nd5, Mdm4, Bhlhe40, Gse1,
Grem2, Aldh9a1, Cyp2d34, Gm17131, Hjurp, Ogt, Krabd3, Colec10, D930048N14Rik, Hsd11b1, Gm43540, Tet2, Leng8, Flcn, Rps3a3, Lama1, Ddb2, Sipa1l3, Cyp2c69, Asgr2, BC024139, Atp6v0d2, Cyp2c40, Flnb, Slc17a8,
Slc6a16, Mettl17, Tymp, Pnn, Slc10a2, Hps6, Ccnl2, Atxn7l1, Rtp3, Spns2, Vnn3, Echdc3, GM21833, Aacs, Srek1, Hcn3, Keg1, Nadsyn1, Arrdc3, Slco1a4, Cd1d2, Cyp4a12b, Sp5, H2ac20, Slc27a1,
Gale, Luc7l2, Zfp960, Rps18-ps6, Ehmt1, Mup21, Appl2, Map2k6, Cyp2c67, Tubgcp3, Hsd3b2, Grpel2, Mlxipl, Col5a3, Ripply3, 2410002F23Rik, Clk2, Pde4c, Cd36, Gnas, Rabep2, Osgin1, Asic5, Ugt1a6b, Nsdhl,
Mylk, Khdc4, Stard9, Gm15387, Sh2d4a, Gamt, Vegfa, Nox4, Dclre1c, Cldn3, Gm21981, Kmt2a, Pnldc1, Irf1, Zcchc7, Mast3, Mug2, Sec61a2, Lpar6, Slc15a2, Tmie, Pim1, Gm42785, Pnisr, RP23-325D10.3,
Atxn2l, Rps18-ps5, Pdia4, Gm17132, Maff, Slc25a37, Lrig3, Hook2, Gpr12, Rps3a2, Pik3c2b, Ugt2b38, Osbpl5, Mmab, Xylb, Ar, Pla2g4b, Gm42420, Trub1, Dsg1c, Zfp157, Chd3, Klf10, Vipr1, Gm21596
